HD Markers In Human Motor Cortex (HG-U133B) E-AFMX-6
Homo sapiens, Enrichr library HDSigDB Human 2021

Study: E-AFMX-6
Set type: gene signatures collected for Huntington's disease research
Resource: https://www.hdinhd.org/

Genes (254):
ABHD6, ACKR3, ACLY, ACSBG1, ACTB, ADGRA3, ALDH1L1, ALDH6A1, APOE, AQP1, AQP4, ARHGDIA, ARPC4, ASPH, ATP2B2, ATP6V1A, ATP6V1C1, ATRNL1, B3GALNT1, BAG3, BBOX1, BCAP29, BCL2, BDH2, BTG1,
C4A, C4B, C4B_2, CAMKK2, CCT2, CDK14, CDR1, CHI3L1, CITED2, CLCN4, COPA, CPD, CPLX2, CYP26B1, CYP51A1, CYRIA, DDIT4, DLG1, DNM1L, DPY19L1, DTNA, DUSP3, EDNRB, EFEMP1, EGFR,
EMX2, ERBIN, ETNPPL, EXOC5, EZR, F3, FAM107A, FERMT2, FGF12, FGF2, FHL1, FLCN, FOXP1, G3BP2, GABRA5, GABRB3, GAD1, GAS7, GDAP1, GDE1, GEM, GFAP, GJA1, GLRB, GLS,
GMNN, GNB1, GNB5, GPC5, GRAMD2B, GREM1, GRIN2A, GRSF1, GUCY1B1, HACD3, HEPH, HMGCS1, HSD11B1, HSPA8, HSPB1, ID4, IDH3A, IDS, IFITM2, IFITM3, IGFBP2, IL17RB, INPP4A, ITGB3BP, ITPKB,
ITPR1, JPH3, KCNAB1, KCNAB2, KCNK1, KCNN3, LAPTM4B, LGALS8, LHX2, LPL, LRP4, MAFF, MAG, MAP1B, MAP2, MAP2K4, MAPK1, MAPK8IP1, MBNL2, MFSD6, MID1, MLC1, MOG, MSANTD3-TMEFF1, MT1X,
MT2A, MYBPC1, N4BP2L2, NAPG, NDRG3, NFKBIA, NNT, NOTCH2, NR2E1, NREP, NRXN1, NSG1, NTRK2, NTSR2, NUDT21, NUDT4, PAFAH1B1, PAK1, PALLD, PAX6, PCDH7, PCDHGA10, PCDHGA11, PCDHGA12, PCDHGA3,
PCDHGA5, PCDHGA6, PCSK1, PDE4DIP, PDLIM5, PEDS1, PEDS1-UBE2V1, PGK1, PICALM, PLCL2, PLOD2, PLPP3, PLSCR4, PLTP, PNISR, PON2, PPM1E, PREPL, PRKAR1A, PRP4K, PRPS1, PRUNE2, PSEN1, PTCH1, RAB13,
RAB1A, RAB31, RAB5A, RAB6A, RAB6B, RAB6C, RAB6D, RAP2A, RAP2B, RASGRF1, RGS20, RGS4, RHOBTB3, RNF14, RSRP1, RTCA, SCAMP1, SCARB2, SCD, SCN2B, SDC2, SDC4, SERPINA3, SLC14A1, SLC15A2,
SLC1A3, SLC39A6, SLC4A4, SLC7A11, SLC8A1, SLCO1C1, SLCO4A1, SNAP25, SORT1, SOX9, SPOCK2, SPOCK3, SPON1, SRPK2, STAG2, STMN3, SYN2, SYNJ1, SYT1, TAX1BP3, TBL1X, TBL1Y, TIMM17A, TIMM23, TIMM23B,
TM6SF1, TM9SF4, TMEFF1, TMEM14B, TMEM14C, TMEM14DP, TMEM14EP, TMEM176B, TMEM47, TMT1A, TOB1, TOB2, TP53BP2, TPD52, TPD52L1, TRIL, TRIM23, TTC3, TUBA1B, UQCRC2, VAMP1, VAMP3, VDAC1, WLS, WWTR1,
YIPF5, YWHAE, ZBTB18, ZFP36L1
